# BE-59-WG31_10uM

Organism: Homo sapiens
Source: Harmonizome dataset NIBR DRUG-seq U2OS MoA Box Gene Expression Profiles
Set type: drug perturbation
Association: gene-drug perturbation associations by differential expression of gene following drug perturbation
Measurement: gene expression by RNA-seq

Dose=10uM, 3-(4-Methyl-1H-imidazol-1-yl)-N-(4-methyl-3-((4-(pyridin-3-yl)pyrimidin-2-yl)amino)phenyl)-5-(trifluoromethyl)benzamide, Abl Kinase Inhibitors;Bcr-Abl Kinase Inhibitors;Inhibitors of Signal Transduction Pathways targeting ABL1 (Novartis, 10256418)

Increased expression (228):
MT2A HRNR HMGA1 TIMP1 OCIAD2 UPP1 BCL2A1 EIF4EBP1 MT1E PSMD2 PRR9 KISS1 KRTAP2-3 ATP6V0B MYCT1 VGF PLAUR RPL38 TGM2 CCL3 IL33R CSRP1 MMP1 SERP1 FXYD5
MTLN SSR3 MAP2K3 PFDN2 GLRX TMEM147 CLMB SCG5 SPHK1 CIB1 SNU13 ESM1 DCDC2C ADRM1 GSTO1 RPL37A G0S2 CD63 UBA52 CLIC1 PFN1 RANGAP1 KCNMA1 NLRP3 SDC4
FOXD1 RPL37 TMEM158 ZYX KRT34 ARHGAP22 NAA10 MYDGF HMOX2 SH3BGRL3 AURKAIP1 PYCR1 SLC52A2 MFSD2B OTOA S100A6 LINC02762 EXOSC4 NME1 BOLA2B BOP1 TSPO KIFC3 SPOCD1 CASP4
TM4SF1 ARPC1B SSR4 SLAMF9 CLTB SPNS1 TUBA1C POLR2F COX6A1 SRMS RPS19BP1 FKBP2 IL24 SYTL3 TWF2 ACOX2 UBC COX6B1 KRT18 CST3 SLC25A37 ITM2C FAU SNRPB MT1X
RELB TPST1 TAGLN SMAGP RPS15 NPM3 KRT15 PHC2 PPP1R14B PPP1R15A P4HB LAMA1 RPL28 HGS DCLK1 CSF2 PHB2 RPS2 EBNA1BP2 GAPDH SQSTM1 FRMD4A DVL1 DUSP5 RPS27
PLPP2 NDUFB9 ELOVL1 GET3 PES1 SH3BP5L SCO2 ZNF593 ABCG2 CDC37 FOSL1 NHP2 ANTXR2 CSNK2B PDLIM4 CHPF IL1A SPRR2D SH2D5 GALNT8 CAMK2N1 EFHD2 SZRD1 S100A11 GSTP1
MZT2B NTMT1 EXTL3 PHLDA2 TRMT112 MRPL12 RHOF NOP16 ROBO4 TNFAIP3 MT1H GNG5 CACNA2D4 ABCC9 ATOX1 GALE SEC61A1 SYP DPF3 TNFRSF12A ARFRP1 C19orf33 PLAU RPL41 PPY
CSNK1E TOMM22 TUFM RPL8 IRAK1 CLN6 ISG20 VSTM1 PQBP1 PSMD3 NDUFC2 ZNRD2 CXCL8 NOP10 SLC1A5 SLC3A2 TOMM40 CD44 MRPL36 TMBIM6 RHOC ITGA2 GLIPR1 RPLP2 RFTN1
AUP1 ARFGAP1 MAFF RNF181 MYH16 ATG101 PSMB6 MRPL41 ETV4 TRIML2 DOCK4 CIAO2B CTSS TRAF1 DNMBP AGPAT2 RNF220 DHX33 RPUSD1 KDSR RHOG LSM10 RBCK1 TMEM109 TRIB3
HPCAL1 SSR2 SEMA7A

Decreased expression (140):
CLPTM1L, TMSB4X, TPM1, ID1, DHRS2, CRYAB, STMN1, BNIP3L, EDN2, CPA4, PCLAF, LOXL4, ACKR3, SMIM29, RRM2, MAGED1, FSTL1, PDLIM1, COL1A1, RPS4X, PTMA, TNNI3, HAPLN1, ALDH3B1, C1orf198,
TNNT2, PCLO, NOTCH3, GNAS, CALM2, SSC4D, CSDC2, SERPINH1, S100A4, UGP2, CITED2, BMP4, SREBF1, MDK, LMCD1, ERBIN, PPM1D, EEF1A1, ADGRG1, RPS23, KRT80, RIPOR2, ANXA10, RHOBTB3, ERG28,
RPL11, JUND, ARL6IP1, SPARC, RBM3, TYMS, GADD45B, CDKN2C, NAP1L1, RBP1, GLS2, EIF4A2, KTN1, MARCKSL1, HBP1, ALOX5, MYL6, FOXS1, TCP11L1, FZD2, PLAC8, APLP1, AP1M2, LRRN1, CREB3L1,
MCM3, MAB21L4, SDC2, YWHAQ, HMGB2, BIRC5, HMGN1, LAMA5, OSBPL10, HSPB1, MMP24, USP21, CRIP2, CENPF, C1QTNF12, CDKN3, NADK2, PKP2, COL16A1, RPL5, SLC12A7, EDIL3, SYNPO, SCX, CXCL14,
EEF1A2, TMSB15B, NUCKS1, ARFGAP3, MUSK, SEC11A, NPC2, WNT6, CEP78, OLFML3, PGRMC2, IDH2, IGFBP5, LDHB, NPPB, SRSF2, WNT11, SERPINE1, TEAD2, CYB5A, RPS20, TMEM37, NXN, GXYLT2, KRT81,
SERTAD4, HSD17B4, SMAD6, ZKSCAN2, KREMEN2, PALLD, UBE2T, SEC23A, TAF11, HNRNPD, ARL3, PFN2, ABLIM1, PPP1CC, RNF187

Link: https://pubchem.ncbi.nlm.nih.gov/compound/10256418
